# Vilanterol_NCI-H2347

Organism: Homo sapiens
Source: Harmonizome dataset Tahoe Therapeutics Tahoe 100M Perturbation Atlas
Set type: drug perturbation
Association: gene-drug perturbation associations by differential expression of gene following drug perturbation
Measurement: gene expression by RNA-seq

Vilanterol perturbation in NCI-H2347 cell line (Tahoe Therapeutics)

Increased expression (100):
ITGA2 HSPA5 GAPDH ALCAM EFNA5 LIMCH1 STEAP4 DCBLD2 LMO7 ATP1B1 PLOD2 ERRFI1 SAMD4A HMGB2 TOP2A TM4SF1 ASPH TXNIP NR3C1 NRIP1 ARRDC3 SACK1A NEDD4L ZSWIM6 NAMPT
NPM1 MBNL1 CD55 GPRC5A PDIA4 GRAMD2B CCNI SIPA1L1 PHLDB2 SGMS2 RNF19A EGFR OCLN ARL6IP1 DOCK5 RASAL2 ELF3 DSCAM CTSB NTN4 PALLD PARD3 ENO1 HIVEP2 CASK
SPTBN1 TNFRSF21 SLC38A1 TPT1 MKI67 PELI1 EPS8 EREG SMIM14 EXT1 OSMR TMEM263 ZBTB38 FCHO2 CTNND1 PTPN14 ANKRD17 NHS SHROOM3 PJA2 UBC SH3RF1 EIF4A2 ATXN1 MNAT1
ARHGAP20 ZC3H11A AREG KLF6 BZW1 HNRNPK VGLL3 LGR4 NCOA7 ZC3H12C PPARG GALNT2 TTC3 AOPEP DPY19L1 HOMER2 TM9SF2 APAF1 ELF2 VCL JMJD1C TIAL1 TRIM2 MAL2 SLC6A14

Decreased expression (100):
POTEF, FTL, PTMA, NDRG1, GRB10, ACTG1, HSP90AA1, IGFBP3, DTNA, ERO1A, FTH1, PABPC1, TMSB10, TSC22D2, TPM4, RAB7A, HMGA1, ZFP36L1, MBOAT2, DYRK1A, VEGFA, PTK2, CCND1, MAP1B, FOSL1,
KDM5B, RBM25, PKM, UBE2H, CSTB, UBA6, S100A6, NPEPPS, RBPJ, PCBP2, P4HB, LDHA, MEF2A, RBM39, FNDC3B, G0S2, KMT2E, HLA-B, RPL35A, RAB11FIP1, ZNF292, MSI2, ADAM9, PLEC, FAM3C,
LMNA, MAP4K4, WASF2, PFKFB4, PLAU, MYH9, TMSB4X, HLA-A, CERT1, VIM, B4GALT5, ENO2, F3, MICAL3, ERC2, PTPN12, ARID4B, JUP, RICTOR, FN1, PPARD, YWHAZ, TPM3, PTPRJ, CD109,
MSN, TAX1BP1, HDGF, PRRC2C, RCOR1, FBXO32, SLC2A1, SREK1, KMT2C, S100A10, SLMAP, IFI27, HSP90B1, MYO6, USP3, MAP4K5, RALA, HSPA9, FHIP1A, GPBP1, RPLP1, TNFRSF10D, EGR1, ATP11B, TP53BP2
